Organism: Mus musculus
Source: Enrichr library SysMyo Muscle Gene Sets
Set type: genes differentially expressed in disease samples or models against controls
Resource: http://sys-myo.rhcloud.com/

Up-regulated or higher (300):
Etfbkmt Glul Sos2 Itm2b Aox1 Acyp2 Sec62 Chrnb1 Snapin Tspan3 Map1lc3a Stard10 Nbl1 Col3a1 Dcaf11 Oxct1 Cebpd Fzd2 Susd6 Gadd45a Ergic3 Zfp322a Gtpbp2 Syf2 Tm2d2
Cdkn1a Dipk2a Hspa1a Lpin1 F3 Itm2a Xbp1 Ormdl3 Tmem43 Rex1bd Acta2 Ndrg1 Rtn2 Tmem123 Marcks Olfm1 Ndufv3 Nedd9 Ddit3 Fnta H2bc4 Plxna2 Ssbp2 Prss23 Tnnt3
Anapc16 Mcee Mllt3 Il6st Ginm1 Mtm1 Serinc3 Vkorc1 Mvp H19 Cd200 Ngrn Sspn Col6a2 Btg2 Angpt1 Sgcb Nucb1 Wls Myl4 Hexa Uimc1 Htra1 Rnf13 Hibadh
Dnaja1 Sec14l1 Copz2 Nsdhl Klf3 Glrb Dpp7 Adcy9 Pitx2 Atp11a Zbtb47 Mtss2 Itfg1 Cd82 Omd Fgf13 Aktip Lrpap1 Ggh Matn2 Atp6ap1 Mgp Scd1 Vps53 Mthfr
Sorbs1 Ap4s1 Zfp36 Wdtc1 Lamb2 Tbcel Dpm1 Tspyl4 Zhx1 Lancl1 Pdgfrb Paip2 Mat1a Col6a1 Tapbp Aldh1a1 Pmp22 Tspan7 Snx13 Ube2b Ppp3ca Fars2 Serpinb9 Kifap3 Nkiras2
Akt2 Gas1 Stam Capn6 Rabac1 Nfix Pygm Hycc2 Fos Atp13a3 Tpd52l2 Laptm4a Arfgap3 Lonp2 App Tpp1 Lama2 Igfbp3 Txndc16 Tcf4 Ivd Spart Mtmr1 Ttc33 Selenos
Loxl1 Atraid Map1lc3b Chrng Cst3 Dbt Hsdl2 Svil Casp12 Inpp5k Ggcx Gsn Dnajb9 Gnb5 Igfbp5 Cdh15 Saysd1 Ogn Msrb1 Alas1 Nnt H1f2 Acox1 Pttg1ip Pcyox1
Rab11fip5 Ccdc90b Cd164 Akap8l Smpdl3a Peg3 Hspb2 Cxcr4 Creg1 Scd2 Pnrc1 Vps26c Islr Flcn Kat2b Cavin2 Ppp3cb Cdh13 Lamtor2 Gem Ube2h Prkar1a Fbxo8 Dynlrb1 Tmub2
Large1 Nr4a1 Ctsa Rmnd5a Fkbp7 Emc2 Ptgis Nbr1 Sdc2 Plk2 Tmbim1 Pik3r1 Bcl6 Trappc2l Egr2 Tprg1l Rit1 Dennd2b Gm2a Lgmn Bckdha AW549877 Fto Phka2 Higd2a
Npdc1 Rprm Sgca Mapre3 Pfn2 Wbp1l Ing4 Zfp36l1 Serf2 Mef2a Ddt Osmr Ccndbp1 Gatd3a Nid2 Dcn Golga5 Sirt2 Satb1 Egr1 Lamp1 Ifi27 Cfl2 Cpq Stat3
Jam3 Ccdc80 LOC100861722 Ccn1 Itgb5 Dusp1 Ccng2 Plpp1 Hspa1b Srpk2 Amotl2 Ube2a Acvr2a Snx1 Adprh C1qtnf3 Chpt1 Cnn3 Pld3 Washc3 Pcolce Smpd1 Scarb2 Tesk1 Anapc13
Vegfd Snx21 Ctsd Bin1 Hsbp1 Ier2 Pgrmc2 Grn Dcaf8 Akr1b7 Ccnd3 Dnajb2 Saraf Trp53inp2 Tubb2a Postn Sesn1 Galnt11 Cyb5r3 Zeb1 Lipa Adrb2 Pltp Nfe2l1 Zscan21

Set: MGS325 Murine prim myotube MyoD deficient 36h diff v 0h diff GSE10430
Study: GSE10430
